CAMK2D knockdown 96h HEPG2
Homo sapiens, Enrichr library L1000 Kinase and GPCR Perturbations

Set type: genes differentially expressed after knockdown, knockout, mutation or overexpression of the named gene
Resource: https://clue.io/

Up-regulated or higher (300):
A4GNT ABCF2 ACRV1 ACSL6 ACTL7B ADAM28 ADAMTS7 ADAMTS8 ADCY8 ADGB ADISSP ADORA1 ADRA1A AIRE AKAP3 ALDH7A1 ALX3 ALX4 AMELY ANP32CP APH1A APOBR APOC4 ARHGEF15 ASMTL-AS1
ATP1B2 AVPR1A BAZ1B BRINP3 BRS3 BTBD8 BTF3 C19orf73 C1orf115 C1orf21 C3orf36 CAAP1 CACNA1G CALD1 CARD14 CARF CARTPT CASP2 CCDC15 CCDC177 CCDC30 CCDC40 CCNP CDH9 CEBPG
CHD2 CHGB CHRNB3 CHRND CHST5 CIB2 CNGB1 CPEB1 CPLANE2 CRAT CRHR1 CSDC2 CSF1 CYP11B2 CYP2A7P1 CYP2D6 CYP4A11 DAPP1 DBT DDB1 DDR1-DT DFFB DLGAP1 DLGAP2 DMD
DOC2B DOP1B DRICH1 EDA EED EHMT2 EIF5B EMCN EMILIN2 EPB41L4A-DT EPHA3 EPN2 FABP2 FAM182B FBXW11 FN3K FOCAD FPGT FTO FUT7 GABRG2 GABRR1 GFOD2 GIP GJA5
GJA9 GLI2 GNB1L GOT1 GPATCH2L GPR12 GRIN1 GRIN2A GRM5 GRM7 GUCY2D H4C1 H4C6 H4C7 HEYL HIGD1B HOXB2 HRH2 ICE1 IFT54 IL1RAPL2 IL3 IQSEC2 ITPK1 KCNE2
KCNJ5 KCNK15 KCNQ4 KIAA0509 KIF17 KLK5 KNOP1 KPNB1 KRT19P2 LIAS LINC00588 LOC100093698 LOC100130354 LOC284244 LOC389906 LOC441601 LOC57399 LOC647070 LRP2BP LRRC19 LY6G6E LZTS1 MAGEB4 MAGIX MAPK4
MAPK8 MAU2 MBTD1 MC2R MCAT MGAT3 MILR1 MIR9-1HG MMP15 MMP28 MTM1 MYBPH MYCNOS MYCT1 MYO7B NAT8B NCAM2 NCAPH2 NCR2 NPC1 NPRL3 NUDT7 NUP214 OR1A2 OR1E1
OR6A2 OR7A10 OR7C1 OSBP OVOL2 OXCT2 P2RY4 PAX3 PCDH7 PCDHA10 PCDHGA1 PCDHGA11 PCDHGA3 PCDHGB5 PDE4B PDGFB PHEX PKP2 PLAAT2 PLIN2 PLSCR2 POLR1HASP PPARA PRDM11 PRDM14
PRDM16 PREX2 PRKCE PRKX PSMD12 PTK2B PTPN1 RAB27A RAB30 RAD52 RBMY2FP REPS2 RFPL1S RFX2 RFX3 RGS7 RIC3 RIMBP2 RIMS2 ROBO4 RPL19 RPL27A RPL38 RPS10 RPS2P45
RREB1 RRH RTEL1 RTF1 RUBCNL RUSC2 S1PR1 SARDH SATB2 SERPINA10 SHH SIX2 SLC1A3 SLC22A2 SLC6A2 SLC6A5 SNX13 SOX18 SPIN2A SPINT3 SPN SSTR4 ST8SIA5 STARD7 STK11
STXBP5L SUV39H2 SYCE1L SYT12 TAS2R4 TASL TEK TEP1 TEX41 TFAP2A TFR2 TH TIAM2 TLN2 TLX2 TNNI3K TOP3A TP53AIP1 TP53I11 TREH TRIP11 TRPV6 TSHZ2 TTC9 TUB
TUBAL3 UBE2G1 UCP1 ULK4 UNG USH2A VAV3 VENTXP1 VN1R1 VPS53 WNT1 ZBED4 ZNF205-AS1 ZNF223 ZNF235 ZNF362 ZNF442 ZNF493 ZNF536 ZNF551 ZNF571 ZNF606 ZNF695 ZPR1P1 ZSCAN5A

Down-regulated or lower (300):
ABCA3, ABHD6, ACBD4, ADARB2, ADCY3, AEN, AFF1, AKR1C1, AKR1C2, ALLC, ANKRD26, ANKRD40, ANXA13, AP4S1, APOL2, APPL2, ARIH2, ASAP3, ATG4B, ATMIN, ATP8B2, ATXN7L1, B4GALT4, BBS10, BBS4,
BECN1, BLMH, BLVRA, BMI1, BMP1, BMP2K, BORCS6, BORCS8, BRF1, BUB1, CA5B, CAPN10, CARD10, CASP7, CCNL1, CCRL2, CCSER2, CDK4, CDK5, CEACAM3, CEMIP2, CEP250, CHRNA1, CHSY1, CMC2,
CNTNAP1, COMMD3, COPZ1, CRH, CRYZ, CST8, CT55, CTC1, CTNNA3, CTSL, DDB2, DDI2, DGKA, DLX6, DMTN, DNAJB12, DNAJC8, DNM1, DPY19L1, DRD4, DZANK1, E2F5, EDEM1, EDEM2, EEF1A1,
EIF2AK1, ELL2, ELP4, ENSA, ENTPD2, EOLA2, EPB41L1, EPS15, ERGIC3, ESF1, FAM171A1, FAM234B, FASLG, FAT1, FGF3, FOSL1, GABRA6, GAL3ST4, GALNT10, GCFC2, GDE1, GDF15, GFPT2, GLS2, GLT8D2,
GMEB1, GOLGA8B, GPATCH4, GRIK5, GRM1, GRWD1, GTF2A2, HECTD4, HOXD9, HSD17B11, HTR6, IDS, IGF1R, IGHG1, IGHV5-78, IL1RAP, INO80B, INPP1, INTS12, INTS7, IQCB1, JADE2, KAT6A, KBTBD4, KCNJ6,
KCNK7, KEL, KIAA1549L, KRT23, LAMP2, LGALS3BP, LINC00312, LOC100507284, LOC730101, LOC79999, LRCH3, LRP1, LRP5L, LRRN2, MAGEA8, MALT1, MAP6D1, MAPK13, MAPKAPK3, MBD5, MBL1P, MEAK7, MERTK, MFAP2, MLL4,
MMP20, MMS19, MPRIP, MTHFR, MUTYH, NAA80, NFX1, NIN, NOCT, NOL8, NPEPPS, NPIPA1, NRDC, NRF1, NUCLEOLIN, NUDT18, OPRL1, OR7C2, OS9, OSBPL10, OSBPL8, OSTM1, P4HA1, PACS2, PARP1,
PAX5, PBRM1, PCBP3, PCBP4, PCGF2, PDIA2, PDIA4, PDK3, PEAK1, PHLDA2, PIDD1, PIGC, PILRB, PIP4K2C, PLA2G3, PLD1, PLSCR3, PLXNA3, POFUT2, POLG, POLR2D, POMC, PPIA, PPIC, PPP3CC,
PSMB5, PSMD1, PTPRM, PZP, R3HCC1, RAB22A, RAG2, RALGDS, RBFA, RBM48, ROS1, RPL21, RPL30, RPL32, RPL35A, RPL37, RPL41, RPL7A, RPLP0, RPLP1, RPN1, RPS13, RPS19, RPS29, RPS6,
RPS6KC1, RRM1, RRP1B, RUVBL1, SACM1L, SATB1, SBSPON, SCARB1, SDHB, SECISBP2L, SENP2, SENP5, SETD3, SFI1, SGMS1, SH2B1, SH3TC2, SLC11A2, SLC22A1, SLC67A2, SLC6A13, SMARCC1, SMG5, SMPD3, SNRNP40,
SNRPA1, SNTB2, SOCS3, SOX30, SPDL1, SSX5, STMN1, SVIL, SYDE1, SYT13, TBC1D10B, TBL2, TBX19, TEX10, TLE2, TMEM39A, TMEM50A, TMSB10, TP53, TPI1, TRAK2, TRMO, TRMT2B, TSC1, TSC22D2,
TUBA1A, TUBD1, TYRO3, UBAP2, UBE2Z, UBE3B, UBE3C, UBE4B, UBL3, UBOX5, UBR4, UCP3, USP6NL, UXS1, VCP, WDR4, WDR44, WDR6, XBP1, ZBTB11, ZBTB25, ZMAT4, ZNF276, ZNF35, ZNF639
